# LJP008 MCF7 24H-dasatinib-0.12

Organism: Homo sapiens
Source: Enrichr library LINCS L1000 Chem Pert
Set type: genes differentially expressed after treatment with a drug or compound
Resource: https://clue.io/

Up-regulated or higher (51):
A2M, ADAT1, APOA2, BCL2, BNIP3L, BTG1, CA2, CDH1, CFB, CTSK, CTSZ, CXCL14, DARS1, DDX21, DPP4, EI24, ERP29, ESR1, F13A1, FBLN1, FST, GNB5, GPX3, H1-0, IER3,
IGKV1-5, IL13RA2, IL7R, LPGAT1, LTBP1, MAPKAPK5, MYBL1, OSBPL10, PCSK1, PDIA3, PIK3R1, PRKAR2B, REEP5, SERPINA1, SLC2A3, SOCS1, SRD5A1, STC1, STK26, TCEAL4, TENT5A, TMEM158, TOB1, TPSAB1, TPSB2,
VGLL4

Down-regulated or lower (45):
- ANXA2 (annexin A2)
- CXCL1 (C-X-C motif chemokine ligand 1)
- KRT7 (keratin 7)
- CAV1 (caveolin 1)
- SLPI (secretory leukocyte peptidase inhibitor)
- FRMD4B (FERM domain containing 4B)
- SCGB2A1 (secretoglobin family 2A member 1)
- CEACAM6 (CEA cell adhesion molecule 6)
- F2RL1 (F2R like trypsin receptor 1)
- KDM5D (lysine demethylase 5D)
- ATP1A2 (ATPase Na+/K+ transporting subunit alpha 2)
- SPEN (spen family transcriptional repressor)
- KLK10 (kallikrein related peptidase 10)
- SLC16A1 (solute carrier family 16 member 1)
- ANXA1 (annexin A1)
- ABAT (4-aminobutyrate aminotransferase)
- PPIF (peptidylprolyl isomerase F)
- NR2F2 (nuclear receptor subfamily 2 group F member 2)
- OPN3 (opsin 3)
- SORBS3 (sorbin and SH3 domain containing 3)
- CHIC2 (cysteine rich hydrophobic domain 2)
- SRGN (serglycin)
- ARL4A (ARF like GTPase 4A)
- TOMM34 (translocase of outer mitochondrial membrane 34)
- CDKN1C (cyclin dependent kinase inhibitor 1C)
- ZFP36L1 (ZFP36 like 1 zinc finger CCCH-type)
- TFAP2A (transcription factor AP-2 alpha)
- HSPA2 (heat shock protein family A (Hsp70) member 2)
- SEL1L3 (SEL1L family member 3)
- BAG3 (BAG cochaperone 3)
- MYRF (myelin regulatory factor)
- ALDH1A3 (aldehyde dehydrogenase 1 family member A3)
- ABLIM1 (actin binding LIM protein 1)
- KCNJ15 (potassium inwardly rectifying channel subfamily J member 15)
- SAT1 (spermidine/spermine N1-acetyltransferase 1)
- ID4 (inhibitor of DNA binding 4)
- GPM6B (glycoprotein M6B)
- GNAI1 (G protein subunit alpha i1)
- ANXA2P2 (annexin A2 pseudogene 2)
- KLK6 (kallikrein related peptidase 6)
- DDX3Y (DEAD-box helicase 3 Y-linked)
- RPS4Y1 (ribosomal protein S4 Y-linked 1)
- TMEM47 (transmembrane protein 47)
- TKTL1 (transketolase like 1)
- LIMCH1 (LIM and calponin homology domains 1)
